Organism: Homo sapiens
Source: Enrichr library LINCS L1000 Chem Pert
Set type: genes differentially expressed after treatment with a drug or compound
Resource: https://clue.io/

Up-regulated or higher (20):
- CEP57 (centrosomal protein 57)
- CEP76 (centrosomal protein 76)
- CDK10 (cyclin dependent kinase 10)
- POLE2 (DNA polymerase epsilon 2, accessory subunit)
- GCFC2 (GC-rich sequence DNA-binding factor 2)
- PRKX (protein kinase cAMP-dependent X-linked catalytic subunit)
- PPFIBP2 (PPFIB scaffold protein 2)
- PGGT1B (protein geranylgeranyltransferase type I subunit beta)
- OR7A5 (olfactory receptor family 7 subfamily A member 5)
- FSD1 (fibronectin type III and SPRY domain containing 1)
- MTMR7 (myotubularin related protein 7)
- DSG2 (desmoglein 2)
- CCL25 (C-C motif chemokine ligand 25)
- ADH5 (alcohol dehydrogenase 5 (class III), chi polypeptide)
- HUS1 (HUS1 checkpoint clamp component)
- ECEL1 (endothelin converting enzyme like 1)
- CHEK1 (checkpoint kinase 1)
- KLHDC2 (kelch domain containing 2)
- DCK (deoxycytidine kinase)
- JPT2 (Jupiter microtubule associated homolog 2)

Down-regulated or lower (10):
- AMPH (amphiphysin)
- ASB8 (ankyrin repeat and SOCS box containing 8)
- CD68 (CD68 molecule)
- COL8A1 (collagen type VIII alpha 1 chain)
- DDX27 (DEAD-box helicase 27)
- LHX1 (LIM homeobox 1)
- MSX1 (msh homeobox 1)
- PRB1 (proline rich protein BstNI subfamily 1)
- ZNF493 (zinc finger protein 493)
- ZSCAN18 (zinc finger and SCAN domain containing 18)

Gene set: CPC005 MCF7 24H-lasalocid sodium-10.0
